Organism: Homo sapiens
Source: Enrichr library LINCS L1000 Chem Pert Consensus Sigs
Set type: genes differentially expressed after treatment with a drug or compound
Resource: https://maayanlab.cloud/sigcom-lincs/#/Download

Up-regulated or higher (246):
DLC1, GPC3, NINJ2, TARDBP, PRC1, CXCL13, MN1, PDXK, MEIS2, PLK2, COL18A1, SPTSSA, MCM10, KCNS3, NUSAP1, SLC19A2, PDZRN3, PAXIP1, KPNA2, OTUD4, TNNT1, MRPL3, ALOX5, LGALS2, ACOT9,
CHKA, TACC3, FOLR1, PDCD10, CDK2AP1, SPRR1A, ITPR3, CDC42EP3, TMEM165, FOS, TNFRSF12A, MTRR, SUN1, APOC1, NADK, GRP, CCNA2, TLK2, FASTKD1, RUFY3, SEMA3C, USP7, SOX11, TSPYL5, TPM1,
MYC, SH3BGR, CXCL9, CDKN3, LRRC15, KLK5, MAP7, MAN2A1, GOLIM4, NXN, PDGFC, EHBP1L1, SFN, UCK2, FST, PENK, MAGEA6, RRS1, AKR1C2, MRPL12, ANKRD27, INHBA, MICAL2, PWP2, UBE2C,
AMDHD2, STK26, AHSG, GNA11, AGPAT5, MAPK6, COL4A5, UCP2, PHTF2, CRISPLD2, ODC1, SERPINI1, RTL8C, CDK1, TYMS, CYTL1, ESRP1, SCG5, PLXNA2, AFP, KIF20A, HMGCS2, DKK4, APOA2, LRRC17,
ADM, PSRC1, LEF1, LTBP1, TPSB2, GSPT1, PTP4A3, CD79A, C2, ZWINT, GINS2, CRY1, EPB41L4B, HSPH1, HPCA, SCD, FBXL12, RHOBTB3, FERMT2, TPSAB1, CSRP1, ROCK2, CPVL, PSMD10, METTL5,
FGL2, GTF2E2, SLC29A1, KCNH2, F2, ARPP19, PTGS2, MFAP4, SLC25A14, RCAN2, NOP16, CCNB2, ATXN10, GEM, DKC1, MAGEA3, NSD2, MAD2L1, SCGB2A1, ASNS, TM4SF1, ATP2A2, CDC45, TTR, TSPAN4,
SH3TC1, DLGAP5, S100P, PCLAF, KRT19, FAP, HPRT1, APOA1, SPRR1B, CST1, TES, APOBEC3B, E2F2, SH3GLB2, RGS14, DDX21, DBN1, FAM216A, SORT1, AEBP1, GNAS, CPB1, SPRY2, KANK1, MEIS1,
PLXNC1, MXRA8, CEACAM6, KRT16, F3, MB, LAPTM4B, SLC39A4, GCH1, RBP1, HMMR, MCM3, C1QA, MELK, AMPD3, NAA15, INPP5A, RPIA, GTPBP4, FBLN1, AUTS2, GYG1, SPEN, SMC4, LIF,
S100A7, PTPN3, PDE10A, SERPINA1, WDR3, DNAJB6, LSS, COL16A1, DUSP2, PTK7, APOE, DLK1, RGS4, PERP, COMP, WT1, SLC25A32, HMGB2, CTSZ, MTMR1, SMAD7, SVIL, CXCL10, PFN2, SLC1A3,
ADGRA3, HDC, TIMM9, ELN, ELF4, UBL3, CRLF1, CXCL14, PRKCQ, MMP11, CKS2, DKK1, DCK, PPP1R1A, OXA1L, LOX, CCNB1, NFKB2, QPRT, GRIA2, GLS

Down-regulated or lower (247):
ABCA6, ABCA8, ABCG2, ACKR4, ADAMTS5, ADGRG2, ADGRG6, ADGRL4, ADH1B, AMACR, AMOTL2, ANO1, ANPEP, ANXA1, AOX1, APOLD1, AQP1, ARG2, ARHGAP29, ARMCX1, ATP10B, BAALC, BBOX1, BCL3, BHLHE41,
BLNK, BMP7, BPGM, BPHL, BTG1, BTG2, CADPS2, CALCRL, CAMK2N1, CAV2, CCK, CCNG2, CCR2, CD36, CD40, CD93, CDH5, CDK14, CDKN1B, CDO1, CES2, CHRDL1, CIAO3, CLCA4, CLEC2D,
CLPX, CMPK1, CNOT4, COG7, COPZ1, CPM, CRYAB, CRYBG1, CTSA, CTSS, CX3CL1, CXCL5, CXCL6, CXCL8, CYP1B1, CYP3A5, CYTIP, DAZAP2, DDAH2, DENND1B, DENND4A, DHRS3, DLD, DMD, DNTT,
DPYS, EDNRB, EEF1D, EFNA1, EGR2, EHD3, EMCN, ERGIC3, F13A1, FABP4, FABP7, FAXDC2, FBXO11, FDXR, FEZ1, FGFR1, FHL1, FMO2, GABARAPL1, GAS1, GBP2, GIMAP4, GIPC2, GLYAT, GOLT1B,
GPM6B, GRAMD1C, GREB1, GSTT1, GYPC, HBB, HBP1, HEY2, HLA-A, HLA-B, HLA-DRB1, HLA-F, HOPX, HSD11B1, ID4, IFI16, IKBKE, IL33, ISCU, ITGAE, ITGB3, KCNJ16, KCNN2, KDR, KRT15,
LAMP3, LGALS3, LGALS4, LPAR6, LSM5, LXN, LY75, LYVE1, LZTFL1, MAF, MATN2, MCAM, MCL1, MDFIC, MEF2C, MGP, MGST3, MKNK2, MME, MMRN1, MPDZ, MSMB, MTMR11, MXI1, MYRIP,
NEU1, NFIB, NPIPB3, NQO2, NR2F1, NR2F2, NRP1, NUDT4, NUDT9, OLFM4, PAPSS2, PDCD4, PDE4B, PDK4, PDZK1IP1, PHLDA1, PIK3C2B, PIK3R3, PLEKHS1, PPP1R16B, PRDX2, PSMB8, PTGER4, PUF60, PYROXD1,
RAB11FIP1, RAB13, RAB29, RABEP2, RAPGEF4, RARRES1, RASA4, RBM47, RBM8A, RCBTB2, RNF11, RNF125, RPL36, RPS26, RPS6KA2, S100A10, S100A11, S100A8, S1PR1, SAP18, SASH1, SCGB2A2, SCRG1, SERPINB4, SERPINB9,
SLC12A2, SLC17A5, SLC1A1, SLC26A4, SLC34A2, SLC4A4, SLC6A8, SORBS2, SORL1, SP110, SPP1, SRGN, STEAP1, STON1, SUV39H1, SYNM, TAPBP, TARBP1, TBX3, TBXA2R, TFCP2, TFF1, TFPI, TGFBR3, TIMP4,
TMBIM6, TMEM100, TMEM255A, TNFSF10, TPM2, TRAPPC2, TRIM22, TRIP6, TUBB2A, VAMP1, VNN1, WASHC4, XPO7, XYLT1, YPEL5, ZEB2, ZMAT3, ZNF226, ZNF277, ZNF432, ZNF589, ZYX

Set: Irbesartan
